Set: Genes Down-Regulated In Oligodendrocytes Of zQ175DN Vs WT PMID32681824
Species: Homo sapiens
Database: Enrichr library HDSigDB Human 2021
Study: PMID:32681824
Set type: gene signatures collected for Huntington's disease research
Resource: https://www.hdinhd.org/

Genes (76):
- MAST4 (microtubule associated serine/threonine kinase family member 4)
- QKI (QKI, KH domain containing RNA binding)
- PHLPP1 (PH domain and leucine rich repeat protein phosphatase 1)
- CLMN (calmin)
- GRM3 (glutamate metabotropic receptor 3)
- PLP1 (proteolipid protein 1)
- MAPT (microtubule associated protein tau)
- MBP (myelin basic protein)
- RTN4 (reticulon 4)
- KLHL2 (kelch like family member 2)
- SCD (stearoyl-CoA desaturase)
- HECW2 (HECT, C2 and WW domain containing E3 ubiquitin protein ligase 2)
- PTN (pleiotrophin)
- GAB1 (GRB2 associated binding protein 1)
- PTPRK (protein tyrosine phosphatase receptor type K)
- PLCL1 (phospholipase C like 1 (inactive))
- DOCK10 (dedicator of cytokinesis 10)
- PTPRD (protein tyrosine phosphatase receptor type D)
- ZBTB16 (zinc finger and BTB domain containing 16)
- MOBP (myelin associated oligodendrocyte basic protein)
- MBNL2 (muscleblind like splicing regulator 2)
- CST3 (cystatin C)
- ELMO1 (engulfment and cell motility 1)
- TMEFF2 (transmembrane protein with EGF like and two follistatin like domains 2)
- FA2H (fatty acid 2-hydroxylase)
- MAGI2 (membrane associated guanylate kinase, WW and PDZ domain containing 2)
- MAP7 (microtubule associated protein 7)
- KIRREL3 (kirre like nephrin family adhesion molecule 3)
- ZEB2 (zinc finger E-box binding homeobox 2)
- GATM (glycine amidinotransferase)
- SLAIN1 (SLAIN family member 1)
- PTGDS (prostaglandin D2 synthase)
- IL33 (interleukin 33)
- GJC3 (gap junction protein gamma 3)
- FNBP1 (formin binding protein 1)
- FRMD5 (FERM domain containing 5)
- CDK19 (cyclin dependent kinase 19)
- PDE4B (phosphodiesterase 4B)
- TSPAN2 (tetraspanin 2)
- WNK1 (WNK lysine deficient protein kinase 1)
- VMP1 (vacuole membrane protein 1)
- GPM6B (glycoprotein M6B)
- ENPP2 (ectonucleotide pyrophosphatase/phosphodiesterase 2)
- TTLL7 (tubulin tyrosine ligase like 7)
- ASPA (aspartoacylase)
- CLDN11 (claudin 11)
- PAK5 (p21 (RAC1) activated kinase 5)
- ERBIN (erbb2 interacting protein)
- TTR (transthyretin)
- APOE (apolipoprotein E)
- ATP2B1 (ATPase plasma membrane Ca2+ transporting 1)
- ANK2 (ankyrin 2)
- YPEL2 (yippee like 2)
- CA2 (carbonic anhydrase 2)
- PEX5L (peroxisomal biogenesis factor 5 like)
- ST18 (ST18 C2H2C-type zinc finger transcription factor)
- PPP1R16B (protein phosphatase 1 regulatory subunit 16B)
- PCDH9 (protocadherin 9)
- TMOD2 (tropomodulin 2)
- EDIL3 (EGF like and discoidin domains 3)
- FMNL2 (formin like 2)
- TBC1D5 (TBC1 domain family member 5)
- PENK (proenkephalin)
- PSTPIP2 (proline-serine-threonine phosphatase interacting protein 2)
- UGT8 (UDP glycosyltransferase 8)
- NKAIN2 (sodium/potassium transporting ATPase interacting 2)
- FTH1 (ferritin heavy chain 1)
- APLP1 (amyloid beta precursor like protein 1)
- ADIPOR2 (adiponectin receptor 2)
- ST6GALNAC3 (ST6 N-acetylgalactosaminide alpha-2,6-sialyltransferase 3)
- KIF13B (kinesin family member 13B)
- CDC37L1 (cell division cycle 37 like 1, HSP90 cochaperone)
- MAL (mal, T cell differentiation protein (MAL blood group))
- SLC24A2 (solute carrier family 24 member 2)
- TRIM2 (tripartite motif containing 2)
- ZDHHC20 (zDHHC palmitoyltransferase 20)
